Gene list: AC-36-SY22_10uM
Species: Homo sapiens
Database: Harmonizome dataset NIBR DRUG-seq U2OS MoA Box Gene Expression Profiles
Description: Dose=10uM, Benzeneboronic acid, Carbonic anhydrase inhibitor targeting CA4 (Novartis, 66827)
Link: https://pubchem.ncbi.nlm.nih.gov/compound/66827
Set type: drug perturbation
Association: gene-drug perturbation associations by differential expression of gene following drug perturbation
Measurement: gene expression by RNA-seq

Increased expression (65):
- RPL37A (ribosomal protein L37a)
- ROMO1 (reactive oxygen species modulator 1)
- NDUFA11 (NADH:ubiquinone oxidoreductase subunit A11)
- RPS18 (ribosomal protein S18)
- RPL28 (ribosomal protein L28)
- RPS15 (ribosomal protein S15)
- NDUFB10 (NADH:ubiquinone oxidoreductase subunit B10)
- RPLP2 (ribosomal protein lateral stalk subunit P2)
- RPL31 (ribosomal protein L31)
- RPS5 (ribosomal protein S5)
- PRRX2 (paired related homeobox 2)
- BLVRB (biliverdin reductase B)
- NDUFA3 (NADH:ubiquinone oxidoreductase subunit A3)
- OAZ1 (ornithine decarboxylase antizyme 1)
- SELENOW (selenoprotein W)
- RPS27 (ribosomal protein S27)
- LGALS1 (galectin 1)
- COX8A (cytochrome c oxidase subunit 8A)
- TRAP1 (TNF receptor associated protein 1)
- SNRPB (small nuclear ribonucleoprotein polypeptides B and B1)
- MANBAL (mannosidase beta like)
- TMEM258 (transmembrane protein 258)
- HMGA1 (high mobility group AT-hook 1)
- SSR4 (signal sequence receptor subunit 4)
- PPDPF (pancreatic progenitor cell differentiation and proliferation factor)
- EIF5AL1 (eukaryotic translation initiation factor 5A like 1)
- GSTP1 (glutathione S-transferase pi 1)
- PTOV1 (PTOV1 extended AT-hook containing adaptor protein)
- RPL18A (ribosomal protein L18a)
- RHOG (ras homolog family member G)
- PLEC (plectin)
- SMARCD2 (SWI/SNF related BAF chromatin remodeling complex subunit D2)
- ATOX1 (antioxidant 1 copper chaperone)
- PPP4C (protein phosphatase 4 catalytic subunit)
- TIMP1 (TIMP metallopeptidase inhibitor 1)
- TMEM151B (transmembrane protein 151B)
- AXL (AXL receptor tyrosine kinase)
- KRT17 (keratin 17)
- ACTN4 (actinin alpha 4)
- PIBF1 (progesterone immunomodulatory binding factor 1)
- APEH (acylaminoacyl-peptide hydrolase)
- LSM7 (LSM7 homolog, U6 small nuclear RNA and mRNA degradation associated)
- RABAC1 (Rab acceptor 1)
- RPS7 (ribosomal protein S7)
- SNRPD2 (small nuclear ribonucleoprotein D2 polypeptide)
- PHPT1 (phosphohistidine phosphatase 1)
- FAU (FAU ubiquitin like and ribosomal protein S30 fusion)
- PTPRF (protein tyrosine phosphatase receptor type F)
- YWHAB (tyrosine 3-monooxygenase/tryptophan 5-monooxygenase activation protein beta)
- HSPA2 (heat shock protein family A (Hsp70) member 2)
- FLOT1 (flotillin 1)
- RRM1 (ribonucleotide reductase catalytic subunit M1)
- SF3B6 (splicing factor 3b subunit 6)
- LMNA (lamin A/C)
- YIF1A (Yip1 interacting factor homolog A, membrane trafficking protein)
- DNLZ (DNL-type zinc finger)
- SEC61A1 (SEC61 translocon subunit alpha 1)
- UCK2 (uridine-cytidine kinase 2)
- DISP3 (dispatched RND transporter family member 3)
- POLR2L (RNA polymerase II, I and III subunit L)
- UBTF (upstream binding transcription factor)
- ADRM1 (ADRM1 26S proteasome ubiquitin receptor)
- CRTC1 (CREB regulated transcription coactivator 1)
- RPL35A (ribosomal protein L35a)
- RASGRP1 (RAS guanyl releasing protein 1)

Decreased expression (345):
LAMTOR5, FKBP3, CHD1L, TAF13, ACTG1, RPS17, RPL34, NDUFAF8, BZW2, KIF4A, PRKRA, CHCHD1, RAN, MTHFD2L, PLCB3, RPS8, RPL30, RPL11, RBM3, LRRC42, RPL23, JPT2, DPH3, PRPF38A, NECAP2,
COTL1, FARP1, TOMM7, TIMM9, MMS19, RPL26L1, PCLAF, RPL27A, PGK1, NME1-NME2, SRP14, RPL6, RSL24D1, SAMD4B, UBAC1, TBC1D13, LTAP1, RTL8A, RPS12, SPATS2L, CCDC142, RPS27A, MFN2, FTH1, DNMT1,
YWHAH, CANX, TADA3, GFM2, SLC7A6OS, HACD3, MRPL20, ERH, RPL4, INTS10, BYSL, TRIM44, LRRC37B, ITM2C, TMEM14A, IMMT, SRSF9, CMTM3, CCDC50, RPL9, ALKBH3, RPL3, ARPC2, POTEF, RPS23,
ATP6V0C, HNRNPA1, POLR1A, ATF6, ARPC3, COX7A2, SND1, PXMP2, NFKBIA, NPC2, SPAG7, TAF9, RPS20, BZW1, CSTF2, RPL14, ANTXR1, CMBL, C1orf216, NLRP2B, TMEM219, SFPQ, IFT38, USP11, TRIR,
HDDC3, RPL29, ANXA5, ANAPC7, RPL8, PEBP1, HNRNPAB, CYTL1, VDAC1, PSPC1, SRSF3, KCNJ3, HNRNPD, MAGEC1, BNIP3L, SLC39A14, CHCHD2, BROX, SNRPC, E2F4, IVNS1ABP, COX6C, COL6A1, SMYD2, TINF2,
EEF1A1, ASH2L, CALD1, SGPL1, DBI, TTC39C, IST1, UBA2, CAP1, MAP3K4, CLNS1A, MSX1, MRPL41, MPC2, RPL27, TSPYL2, SEC61G, IWS1, RAB1A, SUMO2, MTCH1, VMA21, HRNR, PIM3, CCNY,
TMSB4X, PKM, ZWINT, DUSP22, SURF2, DPYSL2, RHOB, LGALS3, DHRS2, GCN1, PFKM, TBC1D20, FSTL1, SPPL2A, PSMC5, RPL12, MARVELD1, SRSF7, NBEAL1, CTPS1, CAPN2, RAB22A, TWSG1, FAM114A1, ST13,
TRIAP1, SRSF2, ALOX5, PUF60, EFCAB14, UBAP2, BRD9, RXYLT1, TMED9, CNBP, RPL5, PDF, MAP1B, PI4KA, CHAF1A, WTAP, CDC42, UQCRQ, C1orf122, RPL32, SLAIN2, RPS10, PPM1G, UMAD1, DDX5,
RPS13, HERPUD1, FEN1, TUBB6, THOC7, SLC19A1, SGCE, RDH11, YBX3, TCF7L1, CNDP2, SERF2, JPT1, XAGE1A, YIPF6, MRFAP1, SEH1L, TCHP, RBPJ, PKP4, CDK6, TCTN3, ATP5PB, OLA1, JRK,
COMMD1, OLFM1, HINT1, OXSR1, ATP5PF, MEX3A, POLR2B, ALDH9A1, QSOX2, SPRYD4, EIF1, CLPTM1L, TFRC, PPP2CB, MAGED1, AFG3L2, PPP6C, TAF9B, COMMD7, CCAR2, PTS, ASB1, COQ10A, RTF2, GGCT,
TIMM10, RANGRF, NACA, COMMD6, GPC4, AEN, KRT10, PEX2, CSTB, UBAP1, GPT2, CUL4A, TRIP12, PABPC4, GRPEL2, PPP6R3, DCUN1D2, GINS1, WBP11, RPS25, BANF1, CCZ1B, EXOSC3, SBDS, MAU2,
CUL1, NDUFS6, TTPAL, CMTM8, ERCC3, CCNL2, TFCP2, NME4, TMEM185B, FN1, RPL35, RBMX2, PSMB4, RPL39L, EDIL3, WSB2, GTF3A, C1orf56, BEX2, ETV2, COX5A, NDUFB3, MPLKIP, SRP54, GTF2E2,
PRCC, SWI5, DYNLL1, PRXL2C, PDIA6, RHOBTB3, SUPT7L, POLR2H, MRPS7, NFKB1, SMAD7, CASP3, TBC1D14, NME2, RFTN1, RBM17, C15orf61, MARCO, SELENOH, CENPW, MFF, ARAF, LSM14A, LAPTM4B, MRPL16,
EXOSC2, RPS3A, KXD1, EIF3B, USP36, XRCC6, PSMB1, EI24, HMGCL, COA3, DNAJC5, USP1, YKT6, TMEM245, HAGH, TARDBP, SNAP29, PCGF3, STMN1, ST20-MTHFS
